# BA-15-VE07_1uM

Organism: Homo sapiens
Source: Harmonizome dataset NIBR DRUG-seq U2OS MoA Box Gene Expression Profiles
Set type: drug perturbation
Association: gene-drug perturbation associations by differential expression of gene following drug perturbation
Measurement: gene expression by RNA-seq

Dose=1uM, SB 216763, Glycogen Synthase Kinase 3 (GSK-3) Inhibitors targeting GSK3A (Novartis, 176158)

Increased expression (2):
RPL27A, RPS18

Decreased expression (11):
- TIMMDC1 (translocase of inner mitochondrial membrane domain containing 1)
- SNRNP40 (small nuclear ribonucleoprotein U5 subunit 40)
- GEMIN4 (gem nuclear organelle associated protein 4)
- KATNAL1 (katanin catalytic subunit A1 like 1)
- MPC1 (mitochondrial pyruvate carrier 1)
- RBM23 (RNA binding motif protein 23)
- PTBP3 (polypyrimidine tract binding protein 3)
- DHRS2 (dehydrogenase/reductase 2)
- PGK1 (phosphoglycerate kinase 1)
- GLI2 (GLI family zinc finger 2)
- JPT1 (Jupiter microtubule associated homolog 1)

Link: https://pubchem.ncbi.nlm.nih.gov/compound/176158
